Organism: Homo sapiens
Source: Harmonizome dataset Tahoe Therapeutics Tahoe 100M Perturbation Atlas
Set type: drug perturbation
Association: gene-drug perturbation associations by differential expression of gene following drug perturbation
Measurement: gene expression by RNA-seq

Increased expression (100):
PTMA, RPS6, NPM1, TOP2A, HSP90B1, MKI67, EIF3A, GOLGA4, RPS3, HSP90AA1, RPLP2, HSP90AB1, RPS12, SRRM2, RPL37A, RPS27A, DNAJC5, CALM2, FTL, RPL23, ASPM, EEF2, RPL21, RPL5, CALR,
SET, RBM25, RPL19, CENPF, RPS25, RPS8, EIF5B, RPL3, EIF2S2, RPL12, HNRNPA1, EIF5, TPT1, ANKRD11, KIF5B, EIF1, RPS19, PNN, RPL7A, RPL26, RPS17, CKAP2, TOP1, RPS14, TMSB10,
RPS29, ANP32B, RPL38, HYOU1, GARS1, RPL31, VIM, RPL34, RPL11, PDIA4, ATF4, SUPT5H, HDGF, TUBB4B, SRRM1, TMF1, PDE4D, LUC7L3, NUP58, KTN1, RPS3A, SRSF4, NUCKS1, RPL17-C18orf32, RPL32,
H2AZ1, SMC4, RPL36A, PPIG, RPL37, RPS11, PRRC2C, EPRS1, TMSB4X, RPL36, UBC, FUBP1, CCNL1, XPOT, RPL18, PSMA7, CBX3, AKAP12, FN1, ZFC3H1, DDX46, SLK, MTDH, RPS26, GCC2

Decreased expression (100):
FAT1, AHNAK, GAPDH, NDRG1, IMMP2L, GBE1, LDHA, LOC112694756, ERRFI1, SCD, HSPA5, PATJ, ERO1A, PRELID2, AGAP1, FHIT, EZR, TBC1D22A, EGR1, SLC2A3, LRBA, DDX17, VCL, CTBP2, PKM,
KDM4C, TPM4, ANXA2, SMYD3, UBE2E2, NF1, MCL1, MED13L, SBF2, DSCAM, APBB2, PGK1, MBD5, SERINC5, KRT19, KRT8, SEC31A, ZNF638, TMTC2, ACTN4, P4HB, TENM3, RAD51B, NFAT5, ASPH,
RBPJ, WWOX, ARF4, LMAN1, KIAA1217, BBX, PRAG1, SDC4, SPIDR, PFKFB4, TAS2R14, MYO9A, MYOF, PHLDA1, MYCBP2, GNB1, HMGA1, SLC38A2, COPB2, UGDH, PARP4, SUMF1, MYO1D, PPP2R2A, LPP,
EXOC4, RAB7A, WWC2, RAB1A, RTN3, HDLBP, FAF1, FHIP1A, SERPINB1, LSR, CD2AP, SCARB1, PRRC2B, ANK3, SLC25A36, KRT18, LASP1, ATXN1, PFKFB3, USP9Y, INTS6, WAC, KLF5, POTEF, AFF4

Gene set: Docetaxel (Trihydrate)_HCT15
Docetaxel (Trihydrate) perturbation in HCT15 cell line (Tahoe Therapeutics)
